Gene set: CRCGN010_HEPG2_24H:E17
Species: Homo sapiens
Database: Harmonizome dataset Carcinogenome Chemical Perturbation Carcinogenicity Signatures
Description: 2-methyl-4-oxo-3-(2-propynyl)-2-cyclopenten-1-yl 2,2-dimethyl-3-(2-methyl-1-propenyl)cyclopropanecarboxylate 1.32 um perturbation at 24 h in HEPG2 (Carcinogenome)
Set type: small molecule perturbation
Association: gene-small molecule perturbation associations by differential expression of gene following small molecule perturbation
Measurement: gene expression by L1000 assay

Increased expression (32):
P4HTM NUDT9 MYLK LCN2 MAMLD1 CASP10 JADE2 E2F2 CLPX NOTCH1 CEBPD EVL MOK SRC PEX11A BPHL PMM2 NOL3 SPDEF MAP7 BAX SIRT3 CEMIP2 DIXDC1 GPER1
NXPH3 PTK2 TSNAXIP1 CD33 TNFSF12-TNFSF13 NPDC1 TIMM22

Decreased expression (24):
- ZNF586 (zinc finger protein 586)
- OXA1L (OXA1L mitochondrial inner membrane insertase)
- TUBB6 (tubulin beta 6 class V)
- MRPS16 (mitochondrial ribosomal protein S16)
- GNAS (GNAS complex locus)
- MAPK13 (mitogen-activated protein kinase 13)
- IARS2 (isoleucyl-tRNA synthetase 2, mitochondrial)
- ACAA1 (acetyl-CoA acyltransferase 1)
- PKIG (cAMP-dependent protein kinase inhibitor gamma)
- GLOD4 (glyoxalase domain containing 4)
- PPP2R5E (protein phosphatase 2 regulatory subunit B'epsilon)
- C5 (complement C5)
- KDM3A (lysine demethylase 3A)
- IDH1 (isocitrate dehydrogenase (NADP(+)) 1)
- LSM5 (LSM5 homolog, U6 small nuclear RNA and mRNA degradation associated)
- LAP3 (leucine aminopeptidase 3)
- CHMP2A (charged multivesicular body protein 2A)
- USP6NL (USP6 N-terminal like)
- SCCPDH (saccharopine dehydrogenase (putative))
- ZNF134 (zinc finger protein 134)
- CCNL2 (cyclin L2)
- MAP4K4 (mitogen-activated protein kinase kinase kinase kinase 4)
- TIMM10 (translocase of inner mitochondrial membrane 10)
- SCAND1 (SCAN domain containing 1)
